Subtype Major Determinant Significance GSE117994 1
Homo sapiens, Enrichr library RNAseq Automatic GEO Signatures Human

Study: GSE117994
Set type: genes differentially expressed between conditions of a GEO RNA-seq study

Up-regulated or higher (250):
S100A4, SDF2L1, ATP6V0D1, NDUFAB1, TAGAP, ARL2, ADAMTS2, HCK, FLNB, TNFRSF1B, NADK, TYMP, ARPC5, PRELID1, C2, MT2A, GPER1, C2CD2L, PANK1, CPT2, CAPG, HES6, PYCARD, MT1E, CLPB,
COX14, SLC22A31, SEMA4A, TAP2, SCO2, PYM1, PPIL1, CLUH, TTC1, WARS1, CH507-9B2.3, MRPL15, ADI1, MTMR11, NECAP2, GPR65, MRPS6, PTPN18, RNH1, MT1G, MYL12A, MYOF, DES, ALDH3A2, IARS2,
DNPH1, RGS19, ACAT1, GGA2, ECHDC1, FEN1, GRPEL1, UCP2, COLGALT1, C11orf24, MRPL24, MRPL14, NFE2L1, MRPL18, CASP1, VPS37C, TACC2, MCOLN2, POLD3, SLC1A3, GPR150, TAP1, ATP6V0E1, SNX20, CIMAP1B,
RTL8C, IRF8, UBE2C, LY86, NCF1C, WDR49, SMAD6, NLRC5, AIMP2, MICOS10, MT1X, AGPAT3, NUDT8, LCP1, ANKRD18DP, SLC15A3, UNC93B1, SPRYD3, CNIH4, NLRC4, TNFRSF10B, IL31RA, SIMC1, CES4A, SERPINB2,
CTSL, FAM107B, PGAM1, SLC47A1, CTSB, TMEM109, NDUFA8, FKBP14, ZNF385A, PTPRO, SHISA5, ARPC1B, SPI1, TUBG1, SLC16A3, IPCEF1, HLA-DPA1, CD300C, AGAP3, BATF, LDLRAD3, CYC1, TASL, MESP2, PSMB10,
CSTB, SUPT16H, RAB29, MS4A7, LAT2, MRM2, CTSZ, IFNGR2, KIAA2013, LST1, MYCBP, SMAD3, RBM47, TRPM2, FKBP9, BCL2L11, MTLN, TPI1, TMEM250, LFNG, PLOD3, GALE, ZNF536, COPS7A, FBXO6,
ADAP2, MARCHF9, SMAP2, TES, CCL5, OPN3, MTCH2, VPS25, DIXDC1, UBE2E2, ICMT, PSME2, CD4, SOWAHD, BUB3, PLOD1, COTL1, PFKFB2, CAV1, CAP1, PTK2, TNPO1, MTFP1, USP2, CBL,
IL12RB1, CSK, PSMB5, DBNL, PHLDA3, FGL2, CD300LB, LAMTOR2, NOD2, VDAC3, HLA-B, RPA2, MPP3, STEAP3, PRAG1, S100A11, TOR4A, PPP1R3G, ENDOG, TBL2, STIP1, RNF207, MRPS34, C8orf82, CCR1,
UFSP1, NECTIN4, HSPB1, SAMHD1, TPRG1, FAM20A, P2RY2, CD180, CAMKK1, SLC25A19, PFN1, RNF175, IRF5, STAT1, LRRC25, NCR3LG1, IL10RB, NAPSB, FGD4, HYCC1, RPS6KL1, TRIM35, RAB7A, COPRS, CD276,
MRPS28, PDIA4, METTL13, CYB5B, PGC, ECHS1, GSDME, ADAP1, ZMYND19, ZFR, GAS7, SMIM14, ESRRA, MRPL13, SLC43A3, SIGLEC7, OGDH, NCF1, DPYSL2, NCS1, TNS3, FUCA2, OAS2, C1GALT1C1, SMPDL3A

Down-regulated or lower (250):
ABCA2, ABCC1, ABI2, AC255361.1, ADCY10P1, ADH6, AEBP1, AJUBA, AKAP19, AKR1C3, ALOX12P2, AMOT, ANGPT1, ANGPTL6, APPL2, ARHGAP22, ARHGEF5, ARMC5, ARVCF, ATF7IP2, AUTS2, BCL11A, BEND6, C12orf57, C1QTNF3,
CA3, CACNA1C, CARMIL2, CASZ1, CAVIN2, CCDC102A, CCDC171, CCSER1, CD47, CD69, CDH24, CDKN1C, CFAP36, CHI3L1, CHIC1, CILP, CLGN, CLIP2, COL4A5, CPXM1, CTAGE4, CTAGE8, CTD-2647E9.1, CTD-3088G3.8, CTD-3105H18.18,
CXCL2, CXCL3, CYTL1, DHRS11, DIPK1B, DNAH6, DNM3, DOC2A, DOCK7, DOK4, DTX3, DYTN, EFHC2, EGFL8, EMID1, ENPP7P11, EPHB6, ERG, ERO1B, ETNK2, EVA1B, F11R, FADS2, FAM177A1, FAM30C,
FBXO21, FBXW4P1, FCER1A, FRG1JP, GAL3ST2, GARIN5A, GATA1, GATA2, GCSAML, GFI1B, GNB5, GNG7, GPX3, GRB10, GRIK5, GUCY1A1, GUCY2D, H1-0, HAS1, HBA1, HIVEP2, IGLON5, IL12A, IL17RE, IL3,
IL33R, IPO5P1, ITPR2, KDM5B, KIF13A, KIF7, KIZ, KLF12, KLF9, KRT17, KRT17P1, KRT17P2, KRT17P6, KSR1, LAMA5, LOX, LOXL4, LTBP3, MAP1A, MAP7, MATN1, MCF2L, MCTP2, MDFI, MED12L,
MEGF6, MFAP4, MFGE8, MMP2, MPL, MRTFB, MSI2, MYCN, N4BP3, NANOS3, NBDY, NDN, NEDD4, NPDC1, NPR3, NSUN7, NTN1, NTN5, NTNG2, OBSCN, OCLN, OR2A9P, OSBPL10, OSER1, P2RY1,
P3H3, PALM, PANX2, PDE6B, PDZD8, PER1, PIEZO2, PITPNM3, PLCB1, PLXDC2, PPT2, PRKCQ, PRKG2, PRRT1, PRTFDC1, PSD2, PTK7, PXDN, RAB15, RAB37, RAB39B, RALGAPA2, RALGPS2, RHEX, RHPN1,
RNF103, RP11-211N8.3, RP11-32B5.1, RP11-544M22.13, RP11-673D15.9, RP13-582O9.6, RPS2P52, RRM2P3, RSPH1, SCD5, SEMA6C, SH3RF1, SHANK3, SHD, SHF, SLA2, SLC25A29, SLC35G2, SLC40A1, SLC9A3, SMAD1, SMIM24, SMPDL3B, SORL1, SPINK2,
SPNS2, SPNS3, SPRY1, SSBP3, STON2, STRCP1, STXBP5, SV2A, SVOPL, SYTL1, TCEAL3, TCEAL4, TENT5C, TESPA1, TFR2, TIE1, TIGD3, TMEM8B, TNFRSF4, TNNT3, TRAF4, TRPC2, TSPYL3, TSTD1, TTC24,
TTC7B, TTLL10, UBR1, ULK1, USP32P1, VANGL2, VSIG10, WT1, ZBTB20, ZIK1, ZNF14, ZNF256, ZNF274, ZNF329, ZNF331, ZNF529, ZNF608, ZNF682, ZNF709, ZNF711, ZNF726, ZNF730, ZNF844, ZNF880, ZSCAN18
